Gene list: BRD-A00420644_-666_PC3_24.0_h_10.0_um
Species: Homo sapiens
Database: Harmonizome dataset LINCS L1000 CMAP Signatures of Differentially Expressed Genes for Small Molecules
Set type: small molecule perturbation
Association: gene-small molecule associations by differential expression of gene following small molecule perturbation
Measurement: gene expression by L1000 assay

Increased expression (6):
- ADD3 (adducin 3)
- SFRP1 (secreted frizzled related protein 1)
- SQSTM1 (sequestosome 1)
- PHGDH (phosphoglycerate dehydrogenase)
- TXNIP (thioredoxin interacting protein)
- DDIT4 (DNA damage inducible transcript 4)

Decreased expression (11):
BIRC5 CTSH EIF5B GTF3A IGFBP2 KIF20A MMP1 PTGER4 RAB13 RGS2 SERPINF1
